CRCGN014_HEPG2_3H:H21
Homo sapiens, Harmonizome dataset Carcinogenome Chemical Perturbation Carcinogenicity Signatures

auramine-o 39.6 um perturbation at 3 h in HEPG2 (Carcinogenome)

Set type: small molecule perturbation
Association: gene-small molecule perturbation associations by differential expression of gene following small molecule perturbation
Measurement: gene expression by L1000 assay

Increased expression (74):
- HSPA1A (heat shock protein family A (Hsp70) member 1A)
- DDIT4 (DNA damage inducible transcript 4)
- EGR1 (early growth response 1)
- E2F2 (E2F transcription factor 2)
- STIMATE (STIM activating enhancer)
- JUN (Jun proto-oncogene, AP-1 transcription factor subunit)
- MYC (MYC proto-oncogene, bHLH transcription factor)
- MAP7 (microtubule associated protein 7)
- CNPY3 (canopy FGF signaling regulator 3)
- IER3 (immediate early response 3)
- KIFBP (kinesin family binding protein)
- HSPA1B (heat shock protein family A (Hsp70) member 1B)
- P4HTM (prolyl 4-hydroxylase, transmembrane)
- NFKBIA (NFKB inhibitor alpha)
- MAMLD1 (mastermind like domain containing 1)
- DNAJB1 (DnaJ heat shock protein family (Hsp40) member B1)
- CARMIL1 (capping protein regulator and myosin 1 linker 1)
- CSK (C-terminal Src kinase)
- BACE2 (beta-secretase 2)
- TRIB1 (tribbles pseudokinase 1)
- CIAO3 (cytosolic iron-sulfur assembly component 3)
- MLLT11 (MLLT11 transcription factor 7 cofactor)
- GADD45B (growth arrest and DNA damage inducible beta)
- PPARG (peroxisome proliferator activated receptor gamma)
- STX1A (syntaxin 1A)
- DNAJB2 (DnaJ heat shock protein family (Hsp40) member B2)
- CCP110 (centriolar coiled-coil protein 110)
- LCN2 (lipocalin 2)
- MYLK (myosin light chain kinase)
- ABCC5 (ATP binding cassette subfamily C member 5)
- NFIL3 (nuclear factor, interleukin 3 regulated)
- SKIC2 (SKI2 subunit of superkiller complex)
- ARAP2 (ArfGAP with RhoGAP domain, ankyrin repeat and PH domain 2)
- ID2 (inhibitor of DNA binding 2)
- FOSL1 (FOS like 1, AP-1 transcription factor subunit)
- PLSCR3 (phospholipid scramblase 3)
- NPDC1 (neural proliferation, differentiation and control 1)
- LOC102724023 (glutamine amidotransferase class 1 domain containing 3B)
- HSPB1 (heat shock protein family B (small) member 1)
- MCUR1 (mitochondrial calcium uniporter regulator 1)
- HSPA6 (heat shock protein family A (Hsp70) member 6)
- KDM3A (lysine demethylase 3A)
- CEACAM4 (CEA cell adhesion molecule 4)
- SAA2 (serum amyloid A2)
- ZFP36 (ZFP36 zinc finger CCCH-type)
- HAPLN2 (hyaluronan and proteoglycan link protein 2)
- TESK1 (testis associated actin remodelling kinase 1)
- TGFBR2 (transforming growth factor beta receptor 2)
- PTPN9 (protein tyrosine phosphatase non-receptor type 9)
- SOCS2 (suppressor of cytokine signaling 2)
- RRAGA (Ras related GTP binding A)
- CLK3 (CDC like kinase 3)
- PLCB3 (phospholipase C beta 3)
- MAFF (MAF bZIP transcription factor F)
- EPCAM (epithelial cell adhesion molecule)
- AXIN1 (axin 1)
- RSF1 (remodeling and spacing factor 1)
- KIF20A (kinesin family member 20A)
- DCAF17 (DDB1 and CUL4 associated factor 17)
- DUSP6 (dual specificity phosphatase 6)
- CYCS (cytochrome c, somatic)
- SPAG1 (sperm associated antigen 1)
- RBM6 (RNA binding motif protein 6)
- BIK (BCL2 interacting killer)
- CTC1 (CST telomere replication complex component 1)
- KLF6 (KLF transcription factor 6)
- ANXA3 (annexin A3)
- ULBP2 (UL16 binding protein 2)
- SSX5 (SSX family member 5)
- PUS7L (pseudouridine synthase 7 like)
- CCKAR (cholecystokinin A receptor)
- JADE2 (jade family PHD finger 2)
- SCRN1 (secernin 1)
- PRB2 (proline rich protein BstNI subfamily 2)

Decreased expression (72):
- LDHD (lactate dehydrogenase D)
- FASTKD5 (FASTK mitochondrial RNA regulator 5)
- IARS2 (isoleucyl-tRNA synthetase 2, mitochondrial)
- IDH1 (isocitrate dehydrogenase (NADP(+)) 1)
- PCCB (propionyl-CoA carboxylase subunit beta)
- GNAS (GNAS complex locus)
- PPP2R3C (protein phosphatase 2 regulatory subunit B''gamma)
- DERA (deoxyribose-phosphate aldolase)
- NRIP1 (nuclear receptor interacting protein 1)
- OXA1L (OXA1L mitochondrial inner membrane insertase)
- ZDHHC6 (zDHHC palmitoyltransferase 6)
- COG7 (component of oligomeric golgi complex 7)
- NR2F6 (nuclear receptor subfamily 2 group F member 6)
- GET1 (guided entry of tail-anchored proteins factor 1)
- TLR4 (toll like receptor 4)
- EPB41L2 (erythrocyte membrane protein band 4.1 like 2)
- DNAJA3 (DnaJ heat shock protein family (Hsp40) member A3)
- UBE3C (ubiquitin protein ligase E3C)
- HMOX1 (heme oxygenase 1)
- TOMM70 (translocase of outer mitochondrial membrane 70)
- HEATR1 (HEAT repeat containing 1)
- TUBB6 (tubulin beta 6 class V)
- MAT2A (methionine adenosyltransferase 2A)
- ZNF586 (zinc finger protein 586)
- SSBP1 (single stranded DNA binding protein 1)
- GOLT1B (golgi transport 1B)
- EIF5 (eukaryotic translation initiation factor 5)
- PKIG (cAMP-dependent protein kinase inhibitor gamma)
- YME1L1 (YME1 like 1 ATPase)
- PROS1 (protein S)
- NAGPA (N-acetylglucosamine-1-phosphodiester alpha-N-acetylglucosaminidase)
- FGG (fibrinogen gamma chain)
- LRRC17 (leucine rich repeat containing 17)
- GHITM (growth hormone inducible transmembrane protein)
- CIRBP (cold inducible RNA binding protein)
- UBE2V1 (ubiquitin conjugating enzyme E2 V1)
- SCFD1 (sec1 family domain containing 1)
- IL13RA2 (interleukin 13 receptor subunit alpha 2)
- ARHGEF6 (Rac/Cdc42 guanine nucleotide exchange factor 6)
- WDR37 (WD repeat domain 37)
- CDC20 (cell division cycle 20)
- PGM1 (phosphoglucomutase 1)
- CCDC47 (coiled-coil domain containing 47)
- STMN1 (stathmin 1)
- GTF2A2 (general transcription factor IIA subunit 2)
- SLC4A2 (solute carrier family 4 member 2)
- VTI1B (vesicle transport through interaction with t-SNAREs 1B)
- BPHL (biphenyl hydrolase like)
- EIF2B1 (eukaryotic translation initiation factor 2B subunit alpha)
- PEX26 (peroxisomal biogenesis factor 26)
- TRIB3 (tribbles pseudokinase 3)
- TMEM51 (transmembrane protein 51)
- CTNNBL1 (catenin beta like 1)
- BLCAP (BLCAP apoptosis inducing factor)
- FAM168B (family with sequence similarity 168 member B)
- ASPSCR1 (ASPSCR1 tether for SLC2A4, UBX domain containing)
- KIFC1 (kinesin family member C1)
- ITGA1 (integrin subunit alpha 1)
- CTSA (cathepsin A)
- FGA (fibrinogen alpha chain)
- RPL32 (ribosomal protein L32)
- SMIM10L1 (small integral membrane protein 10 like 1)
- VAPA (VAMP associated protein A)
- HIRA (histone cell cycle regulator)
- SLC7A5 (solute carrier family 7 member 5)
- TXNL4B (thioredoxin like 4B)
- TFPI (tissue factor pathway inhibitor)
- NDN (necdin, MAGE family member)
- DLST (dihydrolipoamide S-succinyltransferase)
- MRPS22 (mitochondrial ribosomal protein S22)
- CTNNBIP1 (catenin beta interacting protein 1)
- NDUFV2 (NADH:ubiquinone oxidoreductase core subunit V2)
